Organism: Homo sapiens
Source: Harmonizome dataset Tahoe Therapeutics Tahoe 100M Perturbation Atlas
Set type: drug perturbation
Association: gene-drug perturbation associations by differential expression of gene following drug perturbation
Measurement: gene expression by RNA-seq

Increased expression (100):
PCBP2, HSPA5, CXCL8, HSP90AB1, ERO1A, ATP13A3, RICTOR, KDM3A, USP3, GRB10, ITPR1, RBPJ, LRRFIP2, HNRNPA1, FAM13A, RABGEF1, NPM1, UBR5, NAMPT, RNF145, QKI, UBA6, WAC, FTH1, SOD2,
YBX1, KMT2C, SPAG9, ZFAND3, KDM2A, ENO1, ANKRD11, PPP2R2A, RIOK3, AP3S1, RAB1A, FTL, RPLP0, DHX15, PSMD14, ARHGAP32, PARD3, GFPT1, CNOT2, MKLN1, ANXA1, CSDE1, GARS1, HELZ, MEF2A,
RLF, MARCHF6, NUP58, HSPD1, RAD21, RBM39, GOLGA4, DNAJC1, CDC73, RAB6A, YWHAE, HSPA9, BHLHE40, STRN3, RAB8B, NAP1L1, XPO1, TRA2A, ACTR3, PTGS2, MATR3, YWHAZ, MARS1, PICALM, UBE2H,
PUM1, CAMK1D, CCNY, DYRK1A, NPEPPS, HILPDA, LMAN1, PABPC1, YME1L1, DLG1, EIF3B, PKM, AKT3, BCAT1, KIF5B, OLA1, USP15, ZNF207, ARIH1, CLINT1, TAF1D, COPS2, RHEB, HSP90AA1, CDH13

Decreased expression (100):
- CD44 (CD44 molecule (IN blood group))
- ITGA2 (integrin subunit alpha 2)
- GAPDH (glyceraldehyde-3-phosphate dehydrogenase)
- MT2A (metallothionein 2A)
- AKAP12 (A-kinase anchoring protein 12)
- OSMR (oncostatin M receptor)
- PDE4D (phosphodiesterase 4D)
- PITPNC1 (phosphatidylinositol transfer protein cytoplasmic 1)
- TGM2 (transglutaminase 2)
- EFNA5 (ephrin A5)
- NRP1 (neuropilin 1)
- GLCCI1 (glucocorticoid induced 1)
- ANTXR2 (ANTXR cell adhesion molecule 2)
- ARHGAP5 (Rho GTPase activating protein 5)
- DCBLD2 (discoidin, CUB and LCCL domain containing 2)
- IMMP2L (inner mitochondrial membrane peptidase subunit 2)
- RAB27B (RAB27B, member RAS oncogene family)
- MAML2 (mastermind like transcriptional coactivator 2)
- BASP1 (brain abundant membrane attached signal protein 1)
- ATXN1 (ataxin 1)
- SMAD3 (SMAD family member 3)
- ANGPTL4 (angiopoietin like 4)
- KYNU (kynureninase)
- ZBTB20 (zinc finger and BTB domain containing 20)
- IFI16 (interferon gamma inducible protein 16)
- MAGI2 (membrane associated guanylate kinase, WW and PDZ domain containing 2)
- AKAP9 (A-kinase anchoring protein 9)
- ZEB2 (zinc finger E-box binding homeobox 2)
- DOCK5 (dedicator of cytokinesis 5)
- ETV6 (ETS variant transcription factor 6)
- SIPA1L1 (signal induced proliferation associated 1 like 1)
- RAD51B (RAD51 paralog B)
- GFPT2 (glutamine--fructose-6-phosphate transaminase 2)
- NPC1 (NPC intracellular cholesterol transporter 1)
- DUSP5 (dual specificity phosphatase 5)
- BMAL2 (basic helix-loop-helix ARNT like 2)
- EGFR (epidermal growth factor receptor)
- FNBP1 (formin binding protein 1)
- BPTF (bromodomain PHD finger transcription factor)
- WWTR1 (WW domain containing transcription regulator 1)
- TFPI (tissue factor pathway inhibitor)
- SLFN5 (schlafen family member 5)
- HMGA2 (high mobility group AT-hook 2)
- HLA-B (major histocompatibility complex, class I, B)
- TM4SF1 (transmembrane 4 L six family member 1)
- HIF1A (hypoxia inducible factor 1 subunit alpha)
- VEGFA (vascular endothelial growth factor A)
- MINDY2 (MINDY lysine 48 deubiquitinase 2)
- RND3 (Rho family GTPase 3)
- LRRFIP1 (LRR binding FLII interacting protein 1)
- CDCP1 (CUB domain containing protein 1)
- SERPINE1 (serpin family E member 1)
- PRELID2 (PRELI domain containing 2)
- ADAR (adenosine deaminase RNA specific)
- H1-0 (H1.0 linker histone)
- BAZ2B (bromodomain adjacent to zinc finger domain 2B)
- ZNF385D (zinc finger protein 385D)
- ZMYND8 (zinc finger MYND-type containing 8)
- MYC (MYC proto-oncogene, bHLH transcription factor)
- NAV2 (neuron navigator 2)
- TFPI2 (tissue factor pathway inhibitor 2)
- EGR1 (early growth response 1)
- ARID5B (AT-rich interaction domain 5B)
- CD55 (CD55 molecule (Cromer blood group))
- BACE2 (beta-secretase 2)
- STK38L (serine/threonine kinase 38 like)
- MAST4 (microtubule associated serine/threonine kinase family member 4)
- SEMA3A (semaphorin 3A)
- ECE1 (endothelin converting enzyme 1)
- NCOA7 (nuclear receptor coactivator 7)
- ITGB5 (integrin subunit beta 5)
- OFD1 (OFD1 centriole and centriolar satellite protein)
- CA12 (carbonic anhydrase 12)
- HIVEP3 (HIVEP zinc finger 3)
- FOXP1 (forkhead box P1)
- IFI6 (interferon alpha inducible protein 6)
- LAMA4 (laminin subunit alpha 4)
- ANKRD12 (ankyrin repeat domain 12)
- DAB2 (DAB adaptor protein 2)
- GCC2 (GRIP and coiled-coil domain containing 2)
- MBD5 (methyl-CpG binding domain protein 5)
- TBC1D5 (TBC1 domain family member 5)
- DDX60L (DExD/H-box 60 like)
- CAB39 (calcium binding protein 39)
- ITPR2 (inositol 1,4,5-trisphosphate receptor type 2)
- SLC25A37 (solute carrier family 25 member 37)
- FHL2 (four and a half LIM domains 2)
- TIMP1 (TIMP metallopeptidase inhibitor 1)
- SRRM2 (serine/arginine repetitive matrix 2)
- STXBP5 (syntaxin binding protein 5)
- HIPK2 (homeodomain interacting protein kinase 2)
- CFDP1 (chromatin remodeling protein CFDP1)
- NR3C1 (nuclear receptor subfamily 3 group C member 1)
- TUT7 (terminal uridylyl transferase 7)
- RUNX1 (RUNX family transcription factor 1)
- INPP4B (inositol polyphosphate-4-phosphatase type II B)
- ARFGEF3 (ARFGEF family member 3)
- RPS2 (ribosomal protein S2)
- FAM3C (FAM3 metabolism regulating signaling molecule C)
- SH3GLB1 (SH3 domain containing GRB2 like, endophilin B1)

Gene list: Hesperidin_NCI-H1792
Hesperidin perturbation in NCI-H1792 cell line (Tahoe Therapeutics)
